# 7d DNZ

Organism: Rattus norvegicus
Source: Enrichr library TG GATES 2020
Set type: genes differentially expressed in rat or human cells and tissues after a compound
Resource: https://toxico.nibiohn.go.jp/english/

Genes (158):
Acss2, Acyp2, Adh4, Adora2b, Ahctf1, Ahnak, Ak4, Akr7a3, Aldh1b1, Anapc2, Angptl4, Aox1, Apobec1, Axin2, Bambi, Bdh2, Bhlhe40, Bmp5, Btg2, Ca2, Ca3, Ccdc117, Ccdc66, Cdc73, Chka,
Cisd2, Clcn6, Cldn25, Cltb, Col14a1, Col1a1, Col1a2, Cryl1, Csnk1g3, Cxcl13, Cyp17a1, Cyp3a18, Cyp3a23-3a1, Cyp3a9, Cyp4a1, Cyp51, Ddhd1, Dido1, Dll1, Dnajb6, Eppk1, Fabp2, Fads1, Fads2, Fam13a,
Fam204a, Fdft1, Gfra1, Gsr, Gsta3, Gucy1b1, Gulo, H1f0, Herpud1, Hhex, Hivep1, Hmgcr, Htatip2, Hyls1, Id2, Ier5, Inhba, Inhbe, Ip6k2, Irf2bp2, Irs2, Isg20, Itga6, Jun, Klf3,
Lifr, Lmo7, LOC100912167, LOC100912602, LOC102546992, LOC501038, Loxl2, Lpl, Lrp1, Lrp3, Lyst, Mfsd2a, Mid1ip1, Miox, Mme, Msmo1, Mx2, Myc, Ndst1, Nectin2, Noct, Nt5e, Nudt4, Olr59, Orm1,
Osbpl3, Pcsk9, Pde4b, Pdgfra, Pdp2, Phlda3, Pla2g12a, Pld1, Plxnb1, Polg2, Prim1, Proser2, Psmd14, Ptprb, Rab30, Rad51b, Rangrf, Rasgef1b, Rbp7, Rcan2, Rgs3, Rhbdf1, Ripk4, Rnd3, Rora,
Sdr42e1, Serpina6, Sgk1, Shank2, Skil, Slc10a2, Slc13a4, Slc1a4, Slc25a25, Ca1, Slco1a4, Smyd2, Sox7, Spry1, Stard13, Sult2a6, Sv2b, Synpo, Tbx3, Trio, Tsc22d1, Tsku, Ugt2a1, Ugt2b1, Usp2,
Vim, Zbtb20, Zfp189, Zfp354a, Zfp36l2, Zfp518a, Zfp518b, Zwint
